Gene list: Amthamine
Species: Homo sapiens
Database: Enrichr library LINCS L1000 Chem Pert Consensus Sigs
Set type: genes differentially expressed after treatment with a drug or compound
Resource: https://maayanlab.cloud/sigcom-lincs/#/Download

Up-regulated or higher (250):
AAMDC, ABCA8, ABHD6, ACAA2, ACD, ACKR3, ACTA2, ADA, ADAM28, ADAMTS5, ADGRG2, ADH1C, AEBP1, AGAP1, AGR2, ALG8, ALOX5AP, ANGPT1, ANGPTL2, ANXA3, ANXA6, AP3S1, ARHGEF40, ARHGEF6, ARL14,
AZGP1, B4GALT6, BCL11B, BMP2, C1QB, C3AR1, CACYBP, CASP2, CASP7, CAV1, CAV2, CCL20, CCL4, CCN2, CD14, CD163, CD99, CDA, CDC20, CDH11, CDKN2C, CELF2, CFD, CFH, CHD7,
CHI3L1, CLEC2B, CLNS1A, CLTB, COL10A1, COL11A1, COL5A2, COL6A1, COL6A2, COMP, CP, CPE, CRABP1, CRK, CSRP1, CTSK, CTSZ, CXCL5, DACT1, DCN, DDR2, DGAT1, DHRS2, DLK1, DPYSL3,
DUOX2, EEF1A2, EIF2S3, EIF4G1, EIF5, EIF5A, ENC1, ENPP1, EPS8L3, F13A1, F2RL1, FA2H, FABP7, FAM107A, FAR2, FBLN5, FBN1, FCGBP, FCGR3B, FERMT2, FKBP5, G0S2, GABRE, GALNT12, GALNT2,
GALNT3, GAS1, GASK1B, GATA6, GATM, GBP1, GBP2, GFPT2, GLUL, GNA13, GRK5, GYG2, HAS2, HAT1, HEBP2, HNRNPL, HOXA5, HP, HS3ST1, HSD11B1, HSD17B2, HSP90AA1, HTRA1, ID3, IFITM3,
IGFBP6, IKZF1, INAVA, ISLR, ITGAV, ITM2A, ITM2C, ITSN1, JAK1, JMJD6, KLF6, KRT19, LAIR1, LAMA2, LAMB3, LAPTM4B, LAPTM5, LEFTY1, LMO3, LOX, LOXL2, LRRC15, LSM5, MAP1B, MATN2,
ME2, MFAP5, MIS18A, MMD, MMP3, MS4A4A, MSR1, MXRA5, MXRA7, MYL9, NCAM1, NDN, NKX2-2, NLGN4X, NSG1, OLFM4, OLFML3, ORM1, PAK1, PDGFRA, PDGFRL, PDLIM1, PDP1, PECR, PEG3,
PER2, PFKP, PHYH, PID1, PIK3R1, PKIA, PLA2G2A, PLAC8, PLEK2, PLP1, POLR2I, POSTN, PPP2R3C, PRKCB, PTGIS, RARRES1, RARRES2, RBP1, RBP4, RCAN1, RCBTB2, RCN3, RHOBTB3, RTN3, RUNX1,
S100A10, SCARB2, SCG5, SCGB2A2, SCYL2, SDC2, SELENBP1, SELENOP, SELENOW, SERPINF1, SERPING1, SERPINH1, SKAP2, SLA, SLC26A3, SLC2A5, SLC39A4, SLPI, SNRPD1, SNX7, SORL1, SOX11, SPARC, SPINK1, SRPX,
SRPX2, SULF1, TAGLN, TBC1D8B, TCEAL2, TCF21, TCIRG1, TENT5A, TESC, TFF1, THBS2, TIMP2, TIMP3, TMEM50B, TSPAN8, TYROBP, TYRP1, UBE2E3, UCP2, UST, VNN1, VSIG4, YWHAH, ZC2HC1A, ZFPM2

Down-regulated or lower (241):
ABCC4, ABHD4, ACAT2, ADM, AGRN, AGTR1, AHR, AKAP8L, AKR1C1, AKR1C3, ALDH8A1, ANXA7, APOBEC3G, AQP3, ARG2, ATG3, ATP2B1, BASP1, BCAM, BCL11A, BCL2L1, BCL2L13, BHMT, C2CD5, CA12,
CACNA1D, CAST, CCDC28A, CCL19, CCN3, CCNB2, CCNG2, CCR7, CD27, CD46, CD48, CD74, CD9, CDC42EP3, CDH6, CDK19, CDKN1A, CDKN1C, CDKN2A, CLCN3, CLIC4, CLPX, CPB1, CPM, CRCT1,
CRYM, CSF2RB, CST3, CTBP2, CTH, CWH43, CXCL14, CXCL9, CYP1B1, DCK, DDIT4, DEFB4A, DEPP1, DNAJA3, DNAJC12, DSG3, DUSP5, DYNLT3, ECM1, ECPAS, EDEM1, EIF1AY, ELOVL5, EMX2, ENPP2,
EPHX1, ESR1, ETNK1, EXT1, FBN2, FGFR1, FGFR3, FOXC1, FOXG1, FXYD2, GATA2, GCLC, GDF15, GEM, GJA1, GPC4, GPR18, GREB1, GRIA2, GZMK, HERC6, HERPUD1, HLA-DOB, HMOX1, HOXC10,
HPN, HSD17B12, IDO1, IFI44L, IL1RN, IPO13, IRF7, IRF8, IVL, JAG1, JCHAIN, KANK1, KAT6B, KAT7, KCNN4, KIF5B, KL, KLK2, KLK5, KRT14, KRT16, KRT17, KRT5, KRT6A, KRT6B,
LAMA5, LAMP3, LAP3, LDOC1, LEF1, LEPR, LGALS2, LGALS3, LIMS1, LRP2, LRRC8D, LY86, MICALL1, MICU1, MLLT11, MME, MS4A1, MSMB, MYCL, NDRG1, NEDD9, NEU1, NNT, NPAS2, NPY,
NPY1R, NR2F2, OPN3, ORC1, OSBPL10, OXSR1, P4HTM, PCK2, PCLAF, PDE4D, PDHX, PFKM, PIK3C2A, PKP4, PLCB1, PPP1R15A, PPP1R3C, PRPF4, QPCT, RAB38, RAI14, RBM15B, RDH11, RETREG1, RHCG,
RIT1, RNF167, RNF5, RPS4Y1, RRAS2, S100A12, S100A2, SAR1B, SASH1, SAT1, SEL1L3, SEPHS2, SERPINA1, SERPINB2, SERPINB3, SERPINI1, SFN, SFRP1, SGK1, SH2B2, SIK1, SLC11A2, SLC17A3, SLC1A4, SLC2A1,
SLC3A1, SLC3A2, SLC47A1, SLC6A8, SLC7A1, SLC7A8, SOCS1, SORBS2, SPART, SPRR1A, SPRR1B, SPRR2B, SPRR3, STAP1, STC2, STK17A, TACSTD2, TAP1, TARBP1, TBC1D9, TDRD12, TFEC, TGFBI, TGM1, TGM3,
TNC, TNFSF10, TOB1, TPP1, TRIM16, TSC22D1, TXN, TXNDC9, UBE2A, UCHL1, VCAM1, VEGFA, ZFHX3, ZMIZ2, ZNF185, ZNF512B
